Organism: Homo sapiens
Source: Harmonizome dataset LINCS L1000 CMAP Chemical Perturbation Consensus Signatures
Set type: small molecule perturbation
Association: gene-small molecule associations by differential expression of gene following small molecule perturbation
Measurement: gene expression by L1000 assay

Increased expression (269):
PIGB, OR1A1, MLANA, ZSCAN2, PCDHGB4, MZT2A, NUDT18, AP4M1, PLCG1, NPM3, HDAC4, GPR68, MCMBP, TEX261, PLEKHA4, TRMU, FKBP10, FSCN2, INO80B, LFNG, RTEL1, NECAB3, LMX1B, AMHR2, BAG1,
SALL2, ZNF205-AS1, ANTKMT, GSC2, LIPE, UNKL, ORMDL2, MLST8, AMDHD2, COQ7, SOX18, DHRS11, ENDOG, APEH, DUX4L8, RHOC, PCDHB6, NCAPH, PDLIM4, LCN1, TRAF4, FBXL15, DCTPP1, PLA2G10, CIDEC,
FZD2, PRSS50, SNHG32, KCNK13, NR2F2, OR51E2, RNFT2, LEF1, ANPEP, MRPL12, G6PC3, CNTFR, AKT1, PGLS, OSBPL7, PPP2R2D, CHMP6, RAB40AL, FCF1, PODXL2, NAA10, CUEDC2, HTR2B, TMEM121, GRAP,
GNGT1, THBS4, IRX4, GPS1, MFAP2, B3GALT5, H2AC8, PANK2, MEOX1, BARX2, MRPL23, ASMTL-AS1, MIA, ALPI, TPH1, PPP4R3B, ZNF768, HOXD9, ATXN2L, OXLD1, LSM2, CD151, SLC25A6, IFI35, MMP14,
H2AC13, PNLIPRP1, NAGLU, SPHK2, RAG2, LIMK1, NUBP1, PHB2, PCDHB12, DEXI, PEX10, SCAF4, SAP30BP, LGALS13, ELOVL2, PTDSS2, CITED1, REV3L, HCG9, THOC6, C10orf95, PNMA3, HCFC1R1, IQCE, STARD3,
GDF11, EIF4A1, PYCR3, EFNB3, LANCL2, HAUS7, TSSC4, ACP2, PTTG2, MXD4, TTC31, ZNF324B, SFRP5, PCDHB3, SEMA4G, AVP, ARHGEF40, EVA1B, C1orf35, TREH, RRP1, CLDN9, ZNF219, SNAPC2, NT5C,
EYA4, GAA, ACSM1, CYB561D2, COMMD4, KRI1, C2CD2, TMED1, MYO19, MKS1, S100A4, ABHD11, TRPV2, FAM53B, PRMT1, HNF1B, SLC19A1, CD226, TBX1, RFX5, EFHC1, NECTIN2, ABCA11P, COPS8, NHEJ1,
KAZALD1, MPDU1, ZNF771, MRPS7, DGAT1, DIDO1, DNPH1, BST2, GFER, BATF3, CENPX, GJA8, SNED1, EFNA2, EXO5, RETSAT, KRT84, CCDC92, CCDC40, NPAT, SLC25A42, MSX2, FASTKD4, PRDM8, IL2RA,
APOBEC3F, CFAP410, PPP1R37, JMJD4, GYG2, LEP, CARD14, LHX1, RGR, DLX6, SPHK1, CFAP68, DECR2, MTNR1A, GUCY1B2, ATP13A1, HROB, PPIEL, CASKIN2, SCN5A, CD40LG, ANKLE2, CCDC85C, PAX3, NPY1R,
PAX5, MAPK4, NSMF, ASCC1, RANBP3, GARNL3, POLM, CROCC, EFNA4, CIB2, CLUL1, SLC13A4, UBXN1, SEC11A, ASAP2, ID1, FGFR1, SAA3P, ITPK1, ANGPTL4, PITPNA, SRBD1, CD1B, SLC12A4, TMEM127,
VARS1, NUP107, HTT, NRL, CNPY2, DCLRE1C, CCNJ, COQ4, DLX4, WNT11, SNX17, MPI, DPM2, ZNF174, FOXC2, ZFP36L1, GRSF1, LGSN, BMP3

Decreased expression (205):
RPS24, DBT, TTTY15, CFHR2, PDE1C, RPL9, FCHO1, PRAMEF10, RPL30, RGN, TBXA2R, FBXO34, DDAH1, TPT1, SERPINA7, CYP4B1, SLC15A2, G6PC1, RPL23A, REEP5, INHBC, STIMATE, AAK1, CLINT1, EIF1AY,
RPL7A, C5, ODAD2, HSPA13, RPL41, RAF1, PTK2B, SERPINB7, ANGPTL3, RPS15, STARD8, NRG1, EFR3B, FLCN, RPS18, FGL1, MCUB, CEACAM21, CRTC1, WASF1, ARG1, HSD17B6, SYNGR1, RPL27, BID,
ARHGAP33, CFL1, PLS1, CHST4, CCL20, CYP4A11, GPBP1L1, PIPOX, PLG, RPL32, RPL31, UGT2B4, UTY, APCS, RPL17, RPL6, AADAC, ARCN1, AGO3, AFM, SLC8A2, RPS27, SERPINB10, ANKRD13C-DT, F13B,
HAO1, PSG9, HK3, BTBD8, RNASE3, PHACTR1, EHHADH, CYP17A1, RPS29, CYP3A7, GJA1, IKZF2, PRRC1, MBL2, RPS4X, SATB1, LECT2, SYN3, MLLT3, CHI3L1, CXADR, MPL, RHOT1, RAB6A, PKD1,
TNFSF18, GPATCH2L, CRYM, OTC, AUTS2, RPS15A, CETP, MAT1A, ADH1A, PLEK, SLC16A2, ST6GALNAC5, CALCOCO1, ATG7, HECW1, CDK14, TMEM59, LTN1, RHCE, LINC00574, POU5F1B, CNOT4, HABP2, INTS8, ARHGAP26,
PECR, USP1, GID4, USP9Y, INA, KDM5D, SLCO1B1, DLG3, RNF44, CYP2C9, EDEM3, TNFSF15, EHD3, TUT4, DENND2D, CRP, PROZ, OPN1SW, EI24, AKR1C4, CEACAM6, UBE2G1, PLPPR1, APOH, ACBD3,
BHMT, GAPVD1, ITGAV, TUFT1, TAS2R16, PJA2, IDS, RNASE2, AOX1, RPL37, PAH, ANKRD46, RNF11, DDX3Y, DCP2, MTHFD2L, TNFRSF13B, SLC7A2, INSIG2, VNN2, TAAR2, CDC40, APLP1, C2, TNS3,
KNG1, SH3YL1, FERMT1, INPP5A, FOLR3, SLC17A1, SYBU, TEX2, SLC31A1, MBTPS1, FBXO28, PRDM2, RPS23, MCFD2, LCN2, BCL11A, KLKB1, EFCAB14, RPS6KB1, GGH, CLEC1B, DNAJB9, RIDA, OR52A1, FPR1,
MYL12A, KIF2C, VNN1, PBX3, IL17RA

Gene list: BRD-K32146668
